Atherosclerosis C0004153 human GSE420 sample 234
Homo sapiens, Enrichr library Disease Perturbations from GEO

Study: GSE420
Set type: genes differentially expressed in disease samples or models against controls
Resource: http://www.ncbi.nlm.nih.gov/geo/

Up-regulated or higher (326):
ACHE, ACIN1, ACTA2, ACTC1, ACTG1, ACTG2, ADIRF, ADPRH, ADRA2A, AGRP, AHDC1, ALDOA, ALPK3, AOC3, AP2M1, AP2S1, APOC4, APOD, ARHGAP4, ARHGDIA, ARHGEF10, ARPC1B, ARPC2, ATG2A, ATP1B3,
ATP5F1D, ATP5ME, BGN, BHLHE40, BSG, BST2, C1orf105, C1QB, C1R, C1S, C4A, C7, CALM3, CAPZB, CCDC106, CCL2, CCL25, CCN1, CCN5, CD14, CD151, CD68, CD74, CD81, CDC50B,
CDKN1A, CEBPB, CEBPD, CFB, CFD, CFH, CFHR1, CKAP4, CLIC1, CNN1, COL6A2, COL6A3, COX5B, CRTC1, CSRP1, CTSD, CTSH, CTSL, CYB5R3, CYP2F1, DAPK3, DDAH2, DEPP1, DES, DLGAP4,
DNM1, DPF2, DUSP1, DYNLL1, DYRK1B, EEF1B2, EEF1D, EEF1G, EEF2, EFEMP1, EIF3G, EIF4G1, EIF4G2, EIF6, EMILIN1, EPN2, F13A1, FAM32A, FAM89B, FCER1G, FCGBP, FCGR3A, FCGRT, FLNA, FOLR2,
FOXC2, FOXH1, FOXI1, FOXN1, FOXO4, FSTL3, FTH1, FTL, GABARAP, GAPDH, GPR50, GPX1, GPX4, GRIN2C, GRN, GSN, GSTT4, H3P6, HBA1, HBB, HLA-A, HLA-C, HLA-DPB1, HLA-DRA, HLA-F,
HLA-G, HLA-J, HMGN2, HOMER3, HSPA1B, HSPA5, HSPD1, ID1, IER3, IFI30, IFITM1, IFITM2, IFITM3, IGFBP4, IL6, IRF3, ITGA5, JUNB, JUND, KCTD17, KLF9, KRT8, LAMA5, LAMP1, LAPTM5,
LASP1, LDHA, LDHB, LGALS1, LGMN, LMAN2, LOC642817, LST1, LTN1, LUM, LYZ, MAPK8IP1, MCF2L, MCL1, MFAP4, MIF, MINK1, MRPL23, MSN, MT1A, MT1B, MT1E, MT1F, MT1H, MT1M,
MT1X, MT2A, MT3, MVD, MXRA8, MYLK, MYOM1, NAP1L4, NCF1, NCR2, NDUFA1, NFIX, NFKBIA, NME2, NNMT, NPC2, NPM3, NR4A1, NRDC, NUCLEOLIN, OAZ1, PCOLCE, PEA15, PFN1, PGD,
PKM, PLA2G2A, PLEC, PLOD1, PLTP, PLXNB2, PMP22, POLR2E, POLR2J, POLR2L, POSTN, PPIA, PPIB, PSAP, PTMA, PTPA, PTPRCAP, PTPRN, RAB13, RAB40AL, RACK1, RBM38, RGS2, RGS3, RHOC,
RNF167, RPL10, RPL10A, RPL11, RPL13, RPL14, RPL17, RPL18, RPL23, RPL27, RPL27A, RPL28, RPL29, RPL3, RPL30, RPL31, RPL34, RPL35, RPL36A, RPL37A, RPL38, RPL4, RPL6, RPL8, RPLP0,
RPLP2, RPS10, RPS12, RPS16, RPS17, RPS18, RPS19, RPS2, RPS20, RPS21, RPS23, RPS27, RPS28, RPS3, RPS3A, RPS5, RPS6, RPSA2, RRAD, RRP9, S100A10, S100A11, S100A8, SEC16A, SELENOP,
SELENOW, SERPINE1, SERPINF1, SERPING1, SF3B2, SGCA, SLC2A3, SLC5A5, SMTN, SNCG, SNORA21, SOD3, SPP1, ST3GAL4, STAB1, SULF1, SUPT5H, TACC1, TCEAL4, TGFB1I1, TGFBI, TGM2, THBS2, TIMP1, TLN1,
TMSB4X, TNC, TPM2, TRIM28, TRIP6, TROAP, TSPAN4, TSPO, TUBA1A, TUBB, TUBB4B, TWF2, TXNIP, TYMP, TYROBP, UBB, UMOD, UQCRB, UTF1, VSIG4, YBX1, YWHAH, ZFP36, ZMYND10, ZNF212,
ZYX

Down-regulated or lower (274):
ACKR2, ADH1A, ADH1B, AEBP1, AFG3L2, AHNAK, AIP, AKR1C1, AKR1C3, AMIGO2, AMOTL2, ANXA1, APOC1, APOE, AQP1, AQP5, ARAF, ARFRP1, ARHGAP1, ARID4B, ARVCF, ATP2A3, ATP9A, B2M, B4GALT1,
BECN1, C1QL1, C2orf72, CACNA1B, CACNA1H, CALD1, CALM2, CALR, CARTPT, CAV1, CAVIN1, CCN2, CCN3, CCND1, CCNI, CD55, CD63, CD8B, CDH13, CFAP410, CHIT1, CLIC4, CLU, COL4A2, COL8A1,
COL9A1, COX6A1P2, COX7A1, CPNE1, CPNE6, CRIM1, CRIP1, CRIP2, CRYAB, CRYBA4, CSF1, CSN2, CTTN, CYAT1, DAPK2, DDX17, DELE1, DENND2B, DLX4, DNASE1, DOK2, DPEP1, DPH2, DSTN, DUSP6,
EEF1A1, EFHD1, EIF2AK2, EIF5AL1, ELAVL3, ELN, EMID1, EML3, ENC1, ENO1, EPS8, EXT1, FBLN5, FGFR1, FHL1, FKBP15, FMOD, FN1, FRZB, GABARAPL1, GABARAPL2, GAS6, GEM, GIPR, GJA1,
GJC2, GMPR, GNAS, GNG12, GP2, GPNMB, GPRIN2, GRM2, GRM4, GSTM1, GUSBP11, HAP1, HAUS5, HLA-DQA1, HLA-DRB3, HMGB1, HMOX2, HNRNPR, HOXB6, HSPB1, HSPG2, HTRA1, HUS1, ICMT, IER2,
IGFBP2, IGFBP3, IGFBP7, IGHA1, IGHA2, IGHE, IGHG4, IGHM, IGHMBP2, IGK, IGKC, IGLV@, INHA, INPP5K, ITGA8, ITGB1, ITGB5, ITM2B, JCHAIN, KAT7, KRT17, LAPTM4A, LMO1, LOC100290036, LOC100510361,
LTBP1, LTBP2, LTBP4, LYPLA2, MAOB, MAP1B, MBNL1, MCM2, MEF2A, MEG3, MFAP2, MFGE8, MGP, MMP14, MMP15, MRNIP, MYH10, MYH9, MYL12A, MYL9, MYO1C, NBPF9, NCOA4, NF2, NFYC,
NPIPB15, NTSR2, OAT, ODF1, PALLD, PAM, PCBP2, PCBP3, PDLIM1, PDLIM3, PEX10, PFKFB4, PFN2, PJA2, PLEKHG3, PLK1, PLS3, PNMT, POLR3D, PPP2CB, PPP2R5D, PRELP, PRKAR1A, PRPH, PRRC2B,
PSD4, PSMA7, PTGS1, PXDN, PXN, RAP1GAP2, RBM3, REEP5, RERE, RGS5, RNF11, RPL13A, RPL18AP3, RPL21, RPL23A, RPL32, RPL41, RPL9, RPLP1, RPS11, RPS13, RPS25, RPS4X, RPS6KB2, RPS9,
RRAS, SAMD4A, SARAF, SEPTIN7, SFI1, SH3BGRL, SLC18A3, SLC26A4, SLC29A1, SLC75A1, SLC7A4, SLC9A1, SNRPD2, SPARC, SRP14, ST14, ST6GALNAC4, STK38L, SULT2B1, SUN1, SUN2, SYNGR2, TAGLN, TAOK2, TCEA2,
TM4SF1, TMEM47, TNFRSF11B, TNFRSF13B, TNIP1, TPT1, TRIM15, UBA2, UBC, UNC5B, USP11, VCAN, VIM, WHR1, WNT11, WNT6, WSB1, WWTR1, XBP1, YPEL1, ZFP36L1, ZKSCAN3, ZKSCAN7, ZSWIM8
